Gene set: LJP006 MDAMB231 24H-afatinib-10
Species: Homo sapiens
Database: Enrichr library LINCS L1000 Chem Pert
Set type: genes differentially expressed after treatment with a drug or compound
Resource: https://clue.io/

Up-regulated or higher (84):
ATF4, CBS, ASNS, CYP1B1, RAD9A, FADS1, DDIT3, DUSP3, RRAGD, GLA, TRA2A, XPOT, CDKN1C, IL10RA, HMOX1, MICALL1, HSPA6, PCDH9, MCOLN1, PLIN2, TSC22D3, SLC47A1, KLK11, EPHX1, MMP3,
JMJD6, DNAJB1, ARMCX3, DENND1B, DHCR7, HEXA, SCD, TPP1, MME, CKS2, SLC38A7, SQSTM1, HSPH1, GADD45A, SLC3A2, TDO2, PIR, SERPINF1, PRUNE2, NUPR1, ABHD4, IL1R2, STAB1, CTNS, GNPDA1,
ASAH1, NEU1, PHGDH, GRN, DNAJB2, MXI1, IFI30, KLK10, ASS1, LDLR, SLC12A7, FTH1, LAMP2, EMC3, NIBAN1, BHLHE41, UPP1, PELI1, DDIT4, CHAC1, HMGCS1, HSPA1A, CTSA, EVI2A, PCOLCE,
KLHL24, ATF3, SLC7A8, QPRT, SQLE, MAN1A1, GARS1, HERPUD1, RYBP

Down-regulated or lower (116):
ABLIM1 ADRB2 AMIGO2 ARHGDIB ARPC1A ASCC3 AXL BDNF BLCAP BNIP3L BTBD3 CALM1 CCL5 CCN2 CCND1 CD44 CD59 CDH11 CEACAM6 CIRBP CNN3 COL13A1 CRIM1 CRIP2 CTPS1
CYB5A DHFR DKK3 DNAJA3 DPYSL2 DUSP6 DUT EFEMP1 EIF5A EMP1 ETV1 EZR F2R F2RL1 F3 FBN1 FKBP1A FST FXYD3 GALNT7 GINS1 GRIA2 GSDME HNRNPA0 HPGD
IGHM LOXL2 LRIG1 MANSC1 MARCKS MCM2 MCM3 MCM4 MCM6 MCM7 MGP MMP9 MSL1 MT1E MYCBP MYO6 MYOF NEBL NMT2 PCLAF PCNA PDGFC PHACTR2 PHLDA1 PNMA2
POLE2 POSTN PRKAR2B PRSS23 PUDP PXDN RASA1 RBM3 RGS4 RIN2 RRM2 SERPINE1 SERPINE2 SLC16A3 SLC4A4 SMAD3 SORL1 SOX11 SOX9 SPTBN1 SRPX SRSF1 STOM SYNCRIP TCF12
TCF4 TCN1 TFDP1 THBS1 TIMP3 TM4SF1 TMEM123 TMEM47 TMX1 TMX4 TNFSF10 TOX3 TRIM22 UBE3C UGT2B28 WDR1
